Gene list: PTPRCAP
Species: Homo sapiens
Database: Harmonizome dataset CM4AI KOLF21J CRISPRi Gene Perturbation Atlas
Description: protein tyrosine phosphatase, receptor type, C-associated protein. The protein encoded by this gene was identified as a transmembrane phosphoprotein specifically associated with tyrosine phosphatase PTPRC/CD45, a key regulator of T- and B-lymphocyte activation. The interaction with PTPRC may be required for the stable expression of this protein. [provided by RefSeq, Jul 2008] (NCBI Entrez Gene Database, 5790)
Set type: gene perturbation
Association: gene-gene perturbation associations by differential expression of gene A following perturbation of gene B
Measurement: gene expression by RNA-seq

Increased expression (243):
NKD2, STAB2, GP1BB, PCDHGB4, SIX3, IRF4, ARHGAP20, CCK, MKRN3, ACO1, KCND3, DCAF12L2, MVP, GABRA1, MEI1, C6orf58, MTTP, DNAJB7, SLX1A, DGAT2L6, PCDHB4, BTK, SLITRK1, SPI1, LRTM3,
CPLANE2, C13orf42, EBF1, SPEF1, RHOJ, GSTT4, LDLRAD2, CCDC196, LEKR1, H2BC14, AGPS, PRSS41, NDST4, THAP5, SULT1A4, UGT1A8, SIX1, LILRA4, GARIN1A, TXLNB, SLC6A4, WDR87, PLIN1, GPR52, CD14,
SMAP1, EP400, GJB1, TRIM74, THRSP, NOTUM, C3orf22, ATF3, MS4A15, TTLL2, HBZ, TRIM73, PBOV1, TNFSF10, UBE2L5, MUC5B, IL17RC, IHO1, DCUN1D5, CFAP97D2, ASB12, JAML, CRYGS, KLHL33, CMA1,
ROPN1, PLEK2, SAMD15, PLB1, ALDOB, ANGPTL8, CLDN22, TRMT1, SCRT1, ASZ1, CLEC6A, HBG2, KY, FRG2C, SRGN, ADRB3, ASB5, GCSAM, CARM1, PLG, C10orf67, PTP4A1, LDHAL6B, TRARG1, FOXD1,
DUSP29, ACTL10, RS1, GRXCR1, SLC22A11, OVGP1, KLHL34, PCDHA1, ANKRD40CL, IDO2, ANXA13, OR8D4, CCN6, FAM43B, TRIM60, TEX101, CCDC198, IFIT2, TPBGL, AGR2, CST1, POF1B, HSD17B13, DPRX, CRYBB3,
CTAGE4, PKDREJ, AKNAD1, CD53, HSD17B1, GRIN1, VILL, RSAD2, IREB2, B4GALT5, CMTM6, KRT17, DES, MBOAT4, ACOX2, TMEM132D, AKR1B10, ABCG8, POU2AF1, C22orf42, SIGLEC15, B4GALNT2, GPR62, CISH, TMPPE,
SIPA1, SLC25A31, IGIP, CPN2, WNT10B, HTR1B, MAP6, TBX1, SCGB1D2, CFB, KISS1, DLX3, PPP1R14D, PTGR2, COL6A5, SLC31A2, TEX12, SVOP, EVI2A, BMP3, LPA, HMMR, GSTT2, GREM1, TGM3,
TMPRSS12, CCNO, ARGFX, IRX5, CD34, R3HDML, MRC1, ETV6, FAM181B, FGF3, RNASE7, SMCO1, SOST, THEM6, RCC2, RGR, MT1A, FUT6, PIK3C2G, AMER2, ABCA13, NUTM2B, CDHR5, C5AR2, ACKR2,
LIMS3, PTCRA, PPY, TRPM2, SDCBP2, SPDYE21, CAPRIN2, PM20D1, SPOCD1, SLTM, ZBTB35, KIF5C, PPFIA4, SUV39H2, SSR1, TGFBR2, GARRE1, BCL7B, POFUT4, PSMB8, FCHO2, GPN3, ZNF566, PABIR3, PGGT1B,
ZMYM4, SLC5A6, NDUFC1, NUP93, KCNQ3, EZH1, THNSL1, EYA3, NFX1, MRPS6, ARHGAP12, MFSD2B, ERCC8, KDELR3, PDIA6, MCF2L, JDP2, METTL17

Decreased expression (135):
FAAP24, HSD17B3, COL6A3, DPCD, MORF4L1, WDR88, ZNF774, TMEM126A, REC114, MST1, BEX2, TWIST2, SCYL3, FKBP9, COXFA4, TUT1, ARID3A, GRIN2C, DDX21, SLC46A3, LRRTM2, AKR1C3, GNRHR, FIP1L1, CHL1,
FOXB1, PRODH, SULT1A2, TNIP1, ALPK2, PCDH8, SLC6A3, HTR6, LPIN3, SLC1A5, FAM13C, TWNK, WDR64, DNAAF8, ACP7, LOC124904542, SLC6A12, STAC3, CST3, SLC22A14, OR2A25, CPNE5, PRB2, SPAG4, SGSM1,
CFAP46, CDC42BPB, TMEM278, GLB1L, PARP15, FGR, KCNK15, ANGPTL6, POU5F2, CHRM1, FRMPD3, C11orf96, MYO19, CDCA5, CD177, RSL1D1, PKHD1L1, PANO1, CCDC78, ALAS1, CBFA2T2, LAMB1, UPK1B, SOD1, ACSBG2,
GZF1, PTPN11, MRPL32, SLC2A14, TUFM, SLC35A4, LENG9, TPM3, LENG1, KIF1B, MIF4GD, KSR2, STXBP5, PHETA1, EID3, EPHX3, TFIP11, MRPL24, REXO4, SRSF7, OR2H2, GNG12, NDUFAF3, BANF1, SACK1G,
NDUFAB1, RPL8, HLA-C, RNASEH2A, EFEMP1, OSBPL3, GTF2IRD1, CRYM, ZNF454, ATP6V0A1, TMEM265, OGFOD3, C1RL, TCEAL9, FLVCR1, RGS7, RPGRIP1, TRIM72, LYNX1, ZSWIM3, IL1RAP, TMEM11, HHIP, COL18A1, TUBGCP2,
ZNF439, SAMD12, GLT8D1, TOP1, DCDC1, CFAP53, MAP1A, PRKACB, CDHR1, SPATA6
